Organism: Homo sapiens
Source: Enrichr library LINCS L1000 Chem Pert Consensus Sigs
Set type: genes differentially expressed after treatment with a drug or compound
Resource: https://maayanlab.cloud/sigcom-lincs/#/Download

Up-regulated or higher (249):
ACAT2, ACKR3, ADD3, ADH5, ADIRF, AGPAT1, AGT, AHCY, AK4, AKIRIN1, ALDH5A1, ALDOA, ALDOB, ALDOC, ALPL, ANP32E, ANXA6, AP1S1, APOA1, APOC2, AREG, ARID5B, ASCL1, ASRGL1, ATP5F1C,
B3GALNT1, BAG2, BAMBI, BBOX1, BEX1, BPHL, CA2, CASP2, CCK, CD59, CDC42, CDH1, CDH2, CDT1, CFD, CFH, CFI, CHEK2, CHL1, CLDN7, CNR1, COL9A3, COX7B, CRABP2, CRIP1,
CRIP2, CRK, CRYL1, CSPG5, CST3, CSTB, CTNNB1, CXADR, CXCL8, CYBA, CYCS, CYP2J2, CYP4B1, DAXX, DDAH2, DDIT4, DHTKD1, DIRAS3, DLGAP5, DNAJB9, DOK5, DPEP1, DRC9, E2F2, ECI2,
EFHD1, EIF2S3, EIF5A, ELOVL2, EMP2, ENPEP, EPCAM, ERF, ETNPPL, EYA2, FABP1, FABP7, FAM162A, FGFR3, FKBP14, FKBP5, GALNT3, GATM, GCA, GJA1, GLDC, GLUD2, GLUL, GMDS, GNG5,
GPER1, GPM6A, GPM6B, GRIA2, HACD3, HILPDA, HMGA1, HMGN1, HMGN5, HNRNPL, HSBP1, ID4, IDH2, IFI27, IFI6, IFIT1, IFIT3, IFITM1, IFITM2, IFITM3, IFT25, IGFBP2, IGFBP5, IL17RB, IQCK,
ISG15, JPT1, KCNJ15, KHDRBS3, KIF5C, KIFC1, KRT19, KRT8, LAMP3, LASP1, LMBRD1, LMNB1, LMO2, LRRC17, LSM2, LSM3, LSM5, MAFB, MAGT1, MAL, MAPK13, MAPT, MDK, ME2, METRN,
METTL5, MGAM, MGP, MMD, MMP10, MSMO1, MSX1, MT1F, MT1M, MX1, NEBL, NGRN, NMI, NREP, NRN1, OAS3, OLFM1, OSTF1, P4HA1, PFKL, PGAM1, PGK1, PHF11, PITPNC1, PITX1,
PJA2, PLA2G2A, PLEKHB1, PLGRKT, PLIN2, PLK1, PLP1, PLSCR1, PODXL, POLE2, PPP1R3C, PRR7, PSAT1, PSIP1, PTX3, RAB25, RANBP9, RBBP4, RETN, RGS5, RIDA, RNASET2, RNF167, RNF5, RPA3,
RPS5, SCD, SCML1, SDC2, SELENOP, SELENOT, SELENOW, SERPINA3, SERPINB1, SERPINH1, SH3YL1, SIRT5, SLC1A1, SLC39A4, SLC6A1, SLC6A14, SORD, SOX17, SPARCL1, SPINT2, SSR1, SSR3, SST, SSX2IP, STC1,
STEAP1, SUMO3, SYK, TDP1, TF, TFDP1, TFPI, TIMP4, TMEM14B, TMEM38B, TMEM47, TMOD1, TMT1A, TNFAIP6, TSPAN8, TUBB, TUBB2A, TXN, UBE2E1, UBE2G2, UCHL1, WFDC2, XRCC5, ZIC1

Down-regulated or lower (245):
A2M, ABCC5, ABCG1, ACADVL, ACSL1, ACTN4, ADARB1, AKAP13, AKR1B1, AMIGO2, AMOTL2, ANKRD36, AOPEP, APOD, ARG2, ARHGAP25, ARNT2, ATP2A3, ATP8A1, AVPI1, BCAR3, BEX3, BGN, BICC1, BLNK,
BMP2K, BPIFA1, BTBD3, C1QA, C2CD2, C2CD5, C7, CADM1, CAPN2, CASD1, CASP10, CASP3, CCL19, CCN1, CCN2, CCNB1, CD19, CD40, CD44, CD55, CD63, CD84, CDC42EP3, CHGB, CKM,
COL10A1, COL16A1, COMP, COQ8A, CPB1, CREB3L2, CRISP3, CTSA, CTSB, CTSK, CUX1, CXCL13, CYP1B1, CYTL1, DDX3Y, DEGS1, DENND1B, DES, DLC1, DLX2, DNAJA3, DOCK10, DPYSL3, DSC3, DYNC1LI2,
EGR2, EHD2, EIF1AY, ENG, ENTPD4, EPB41L4B, EPHA3, ESF1, EXPH5, EXT1, FBLN1, FBN2, FEZ1, GATA2, GEM, GLS, GNAI1, GNG11, GOLGA8A, GOLM1, GPNMB, HERC2, HLA-DQA1, HSPG2, IKBKE,
IKZF1, INHBA, IRS2, JAG1, JAM3, JCHAIN, KAZN, KCNS3, KDM5D, KRT14, KRT16, KRT17, L1CAM, LAMB1, LEF1, MAF, MAGEA12, MAGEA3, MAGEA4, MAGEA6, MAP4K5, MB, MCOLN1, MEIS2, MEST,
MET, MFAP5, MGLL, MICAL1, MICAL2, MICAL3, MICALL1, MID1, MLPH, MLXIP, MMP1, MMP2, MMP7, MOXD1, MPRIP, MRPS2, MSMB, MTCL1, MUC5B, MXRA7, MYC, MYLK, MZB1, NBPF10, NFATC3,
NIT1, NNMT, NOP56, NOTCH2, NR3C1, NUAK1, NXN, OSBPL10, P3H2, PAFAH1B1, PCNA, PCP4, PDGFC, PEG10, PHACTR2, PIEZO1, PIK3C2B, PIK3CD, PIKFYVE, PKD2, PKP1, PLA2G7, PLCB4, PLEKHA5, PLK2,
PLXNB2, PLXND1, PMM2, PMP22, POU2AF1, PXDN, RAB11FIP2, RAB8A, RBPMS, REXO2, RGS1, RIN2, RPL10, RPRD2, RPS4Y1, RRBP1, RTN2, S100A8, SCAF4, SECISBP2L, SEMA3C, SEMA6A, SERPINE2, SERTAD2, SFRP1,
SGK1, SHB, SIGLEC1, SIK1, SIRT3, SLC16A6, SLC26A2, SLC35D1, SLCO3A1, SLIT2, SMAD1, SNAI2, SOAT1, SPOCK1, SPP1, SQSTM1, ST6GALNAC5, STAB1, STAP1, STK10, STUB1, TAGLN, TAX1BP3, TBL1X, TCTA,
TENT4A, TFAP2C, TGFB1I1, TGFBI, TGM2, TIMM9, TIMP1, TIMP3, TLE4, TMEM158, TRAF5, TRIB3, TRIM29, TTC19, TTN, TWIST1, VAMP1, XYLT1, ZNF331, ZZEF1

Gene list: Voglibose
